Silenced gene: DTX4
Species: Homo sapiens
Database: CM4AI KOLF21J CRISPRi Gene Perturbation Atlas, Harmonizome

Up-regulated genes (212):
ITPR3, LRG1, KLHL41, ADGRB2, FAIM2, BTBD3, CD300LF, GCNT3, SPI1, LHX2, ST6GALNAC2, ADGRA2, IBSP, WWOX, KRT80, ANO7, HS3ST6, KCNH8, ATP6V1C1, TMEM150B, RAG2, TBX21, REG1A, POU2AF1, SPRED3,
CELF3, FITM1, HNF1B, NR0B1, PAX3, CEACAM16, GDF7, FARS2, GOLGA8K, ZNF99, MUCL1, TSPAN11, MTERF1, NR5A1, CD48, SCN2B, TLR1, NOL10, NMUR1, NADSYN1, VWA7, ACAN, GATA1, TOX4, PRSS33,
KCNT1, CIMIP2C, TSSK4, LY6K, ULBP2, OPCML, NRROS, HEPN1, CXCL1, MROH7, DIRAS2, BACE2, DRD5, NUDC, LIPJ, ANO3, HBE1, ST6GALNAC5, ZNF835, DSG1, HIGD1B, EFCAB9, PRR20G, KMT5B, CFH,
KLKB1, CCL5, KLK12, GPR12, TERB2, ARHGAP15, SIX2, GPRC6A, SLC12A3, MAP3K7CL, BRDT, KRTAP10-6, WFDC13, ERVW-1, ZNF322, PRRT4, SECISBP2, TLR7, TPBGL, USP26, MS4A4E, HAO2, NCF1, ADIG, GJA5,
OPN5, PCDHAC2, LIMK1, MYOM3, TUBA3D, NKPD1, ITGBL1, RSPH6A, CYP19A1, CLCNKB, TBC1D8B, PCDHGB3, SLC22A9, ANKS4B, C22orf42, XKR3, CEND1, TEX38, TMEM176A, LDB2, CENPQ, DRD3, DLL4, LMOD2, SECTM1,
DCSTAMP, EFCAB3, C22orf31, ACER1, WEE2, C11orf97, CLEC5A, DEFB119, NR1H4, MGAM2, EGLN1, DLG1, NUTM2A, TMEM89, NBPF26, ANGPTL5, TM4SF20, UBE2U, CORO6, IP6K3, RALGDS, GTF2IRD2, CLTC, TNFRSF6B, RNF183,
CPN2, CLEC18B, RASA2, CCDC177, CTXND1, ZFPM2, ZNF586, DEFB109B, ALDOB, PSMC5, TPSB2, OR5A2, DOT1L, SELE, TMEM209, RPA4, DYNLRB2, FPR1, VWA3B, CRX, MEP1A, OR2A42, NUPR1, P2RY14, PON1,
KLRF1, SFXN5, SLC6A18, SHANK3, VWF, ANKRD22, CRYGN, ZNF721, ADTRP, ASCL1, TSPAN1, GRK5, VAX2, TNN, TBX10, ENTHD1, TMEM191B, OR6J1, PPP1R2B, SLC38A8, KCNJ14, DEPP1, GIPR, FAM162A, IKZF3,
SMIM43, FOXO1, RAB36, MAB21L3, FGR, KCNQ2, FOXC2, NYX, SLC4A1, MMAB, SH2D3C, COX6C
